Organism: Homo sapiens
Source: Harmonizome dataset NIBR DRUG-seq U2OS MoA Box Gene Expression Profiles
Set type: drug perturbation
Association: gene-drug perturbation associations by differential expression of gene following drug perturbation
Measurement: gene expression by RNA-seq

Increased expression (7):
- CDC20 (cell division cycle 20)
- KRT18 (keratin 18)
- TNNT1 (troponin T1, slow skeletal type)
- SNU13 (small nuclear ribonucleoprotein 13)
- DHX37 (DEAH-box helicase 37)
- RPP21 (ribonuclease P subunit p21)
- PPWD1 (peptidylprolyl isomerase domain and WD repeat containing 1)

Decreased expression (5):
MRPS5, TFDP1, TIMMDC1, NDC80, UBLCP1

Gene list: BE-73-IJ64_0.01uM
Dose=0.01uM, (1-methylcyclopropyl) 4-[[5-[2-oxo-4-[(3S)-pyrrolidin-3-yl]sulfonylpiperazin-1-yl]pyrazin-2-yl]oxymethyl]piperidine-1-carboxylate (Novartis, 57930194)
Link: https://pubchem.ncbi.nlm.nih.gov/compound/57930194
